Organism: Homo sapiens
Source: Harmonizome dataset LINCS L1000 CMAP Signatures of Differentially Expressed Genes for Small Molecules
Set type: small molecule perturbation
Association: gene-small molecule associations by differential expression of gene following small molecule perturbation
Measurement: gene expression by L1000 assay

Increased expression (62):
- 1060P11.3
- ACTA1 (actin alpha 1, skeletal muscle)
- AKR1C1 (aldo-keto reductase family 1 member C1)
- AKR1C2 (aldo-keto reductase family 1 member C2)
- AKR1C3 (aldo-keto reductase family 1 member C3)
- ALDH1A1 (aldehyde dehydrogenase 1 family member A1)
- ALOX5AP (arachidonate 5-lipoxygenase activating protein)
- APOE (apolipoprotein E)
- ATP1A2 (ATPase Na+/K+ transporting subunit alpha 2)
- BAG3 (BAG cochaperone 3)
- BST2 (bone marrow stromal cell antigen 2)
- C3 (complement C3)
- CAB39 (calcium binding protein 39)
- CCL2 (C-C motif chemokine ligand 2)
- CCN2 (cellular communication network factor 2)
- COL1A1 (collagen type I alpha 1 chain)
- COL1A2 (collagen type I alpha 2 chain)
- COL3A1 (collagen type III alpha 1 chain)
- CTSH (cathepsin H)
- DAPK1 (death associated protein kinase 1)
- DCN (decorin)
- DDX3Y (DEAD-box helicase 3 Y-linked)
- DIO2 (iodothyronine deiodinase 2)
- DNAJB1 (DnaJ heat shock protein family (Hsp40) member B1)
- DUSP22 (dual specificity phosphatase 22)
- F3 (coagulation factor III, tissue factor)
- FAS (Fas cell surface death receptor)
- GCNT3 (glucosaminyl (N-acetyl) transferase 3, mucin type)
- GJA1 (gap junction protein alpha 1)
- GLUL (glutamate-ammonia ligase)
- H2BC8 (H2B clustered histone 8)
- HBB (hemoglobin subunit beta)
- HSPA1A (heat shock protein family A (Hsp70) member 1A)
- HSPA6 (heat shock protein family A (Hsp70) member 6)
- HSPA8 (heat shock protein family A (Hsp70) member 8)
- HSPH1 (heat shock protein family H (Hsp110) member 1)
- KLK11 (kallikrein related peptidase 11)
- MB (myoglobin)
- MGP (matrix Gla protein)
- MUC16 (mucin 16, cell surface associated)
- MYBPC1 (myosin binding protein C1)
- MYO6 (myosin VI)
- NEFH (neurofilament heavy chain)
- NLGN4X (neuroligin 4 X-linked)
- PAN2 (poly(A) specific ribonuclease subunit PAN2)
- PEG3 (paternally expressed 3)
- PHGDH (phosphoglycerate dehydrogenase)
- PLAC8 (placenta associated 8)
- PLK2 (polo like kinase 2)
- POSTN (periostin)
- PTGS1 (prostaglandin-endoperoxide synthase 1)
- PYCARD (PYD and CARD domain containing)
- RGS1 (regulator of G protein signaling 1)
- RGS2 (regulator of G protein signaling 2)
- SERPINF1 (serpin family F member 1)
- TBX2 (T-box transcription factor 2)
- TIMP3 (TIMP metallopeptidase inhibitor 3)
- TMSB15A (thymosin beta 15A)
- TNNC1 (troponin C1, slow skeletal and cardiac type)
- TSPAN8 (tetraspanin 8)
- WFDC2 (WAP four-disulfide core domain 2)
- ZFP36L1 (ZFP36 like 1 zinc finger CCCH-type)

Decreased expression (66):
- ADH1B (alcohol dehydrogenase 1B (class I), beta polypeptide)
- ALDH1A3 (aldehyde dehydrogenase 1 family member A3)
- ALDH2 (aldehyde dehydrogenase 2 family member)
- BLNK (B cell linker)
- BMP2 (bone morphogenetic protein 2)
- CADM1 (cell adhesion molecule 1)
- CCL19 (C-C motif chemokine ligand 19)
- CEACAM6 (CEA cell adhesion molecule 6)
- CP (ceruloplasmin)
- CPVL (carboxypeptidase vitellogenic like)
- CREB1 (cAMP responsive element binding protein 1)
- EPHA3 (EPH receptor A3)
- EREG (epiregulin)
- F2RL1 (F2R like trypsin receptor 1)
- FGFR3 (fibroblast growth factor receptor 3)
- FOXC1 (forkhead box C1)
- FST (follistatin)
- GAGE3
- GBP1 (guanylate binding protein 1)
- GNAI1 (G protein subunit alpha i1)
- GPNMB (glycoprotein nmb)
- HOXA10 (homeobox A10)
- ID1 (inhibitor of DNA binding 1)
- IDO1 (indoleamine 2,3-dioxygenase 1)
- IGHM (immunoglobulin heavy constant mu)
- IGLL1 (immunoglobulin lambda like polypeptide 1)
- IL13RA2 (interleukin 13 receptor subunit alpha 2)
- IRF8 (interferon regulatory factor 8)
- KCNJ16 (potassium inwardly rectifying channel subfamily J member 16)
- KRT15 (keratin 15)
- LAP3 (leucine aminopeptidase 3)
- MAGEA12 (MAGE family member A12)
- MAGEA3 (MAGE family member A3)
- MAGEA6 (MAGE family member A6)
- MAP7 (microtubule associated protein 7)
- MET (MET proto-oncogene, receptor tyrosine kinase)
- MICAL2 (microtubule associated monooxygenase, calponin and LIM domain containing 2)
- MMP1 (matrix metallopeptidase 1)
- MMP9 (matrix metallopeptidase 9)
- NUSAP1 (nucleolar and spindle associated protein 1)
- PCP4 (Purkinje cell protein 4)
- PCSK1 (proprotein convertase subtilisin/kexin type 1)
- PERP (p53 apoptosis effector related to PMP22)
- PLCB4 (phospholipase C beta 4)
- PLIN1 (perilipin 1)
- PPP1R16B (protein phosphatase 1 regulatory subunit 16B)
- PRKAR2B (protein kinase cAMP-dependent type II regulatory subunit beta)
- RND3 (Rho family GTPase 3)
- S100A2 (S100 calcium binding protein A2)
- S100A7 (S100 calcium binding protein A7)
- S100A8 (S100 calcium binding protein A8)
- S100A9 (S100 calcium binding protein A9)
- SATB1 (SATB homeobox 1)
- SESN1 (sestrin 1)
- SLC38A2 (solute carrier family 38 member 2)
- SLC7A7 (solute carrier family 7 member 7)
- SPP1 (secreted phosphoprotein 1)
- SRSF6 (serine and arginine rich splicing factor 6)
- TCF4 (transcription factor 4)
- TLR4 (toll like receptor 4)
- TRAC (T cell receptor alpha constant)
- TRD (T cell receptor delta locus)
- VCAN (versican)
- VTCN1 (V-set domain containing T cell activation inhibitor 1)
- WARS1 (tryptophanyl-tRNA synthetase 1)
- ZFP36L2 (ZFP36 like 2 zinc finger CCCH-type)

Gene list: BRD-A39996500_radicicol_MDAMB231_3_h_0.04_um
